Gene list: BRD-K59317601_INK-128_MCF7_24_h_1.11_um
Species: Homo sapiens
Database: Harmonizome dataset LINCS L1000 CMAP Signatures of Differentially Expressed Genes for Small Molecules
Set type: small molecule perturbation
Association: gene-small molecule associations by differential expression of gene following small molecule perturbation
Measurement: gene expression by L1000 assay

Increased expression (121):
BTG2, CCNG2, DAXX, SGK1, LRP10, LAMP2, CD9, AGR2, WDR45, SLC39A6, IFITM1, GAA, AMOTL2, IRS1, RAP1GAP, CCDC92, QPCT, PDCD4, IGBP1, IMPDH2, OSR2, DEPTOR, SIDT2, GRN, RGS5,
PLCB4, TMPRSS2, MYO6, MYC, TBC1D9, CST1, NPY1R, KRT19, PEG3, GPNMB, CYFIP2, DUSP4, TNFRSF10B, EIF4B, CD55, ACBD3, TFAP2B, SCUBE2, FOXO3, SVIL, HBP1, NEBL, ERBB2, N4BP2L2, CCN3,
MNT, FOXO4, RAI2, HIP1R, ITGB5, DOCK9, MT2A, RGL2, SPARC, MERTK, BIK, DDAH2, EAPP, DPP4, ST6GALNAC2, TACSTD2, LETMD1, ZNF91, SPATA20, GDF15, GATA3, SELENOP, IRS2, ANK3, RNMT,
DCLK1, PCP4, SNHG32, LXN, TFF1, GOLGA8A, 1060P11.3, PF4, FOSL2, GPR137B, DIPK1A, SLC12A2, SAT1, CCNG1, DARS1, SH3YL1, PIK3IP1, CTSK, PLBD1, ERBB3, MMP7, YPEL5, CLDN3, ANXA4, AREG,
BEX3, INHBB, MXI1, ADCY1, P4HTM, RHBDF1, H2AC6, RRAGD, POSTN, RHOQ, BLNK, SAMD4A, SMAD3, MAN2A1, LDOC1, SEMA3B, HLA-E, STON1, CDK5RAP3, VCAN, CDK19

Decreased expression (75):
- LMO4 (LIM domain only 4)
- CHORDC1 (cysteine and histidine rich domain containing 1)
- STK17A (serine/threonine kinase 17a)
- SKP2 (S-phase kinase associated protein 2)
- SERPINE2 (serpin family E member 2)
- AKR1C2 (aldo-keto reductase family 1 member C2)
- CALM1 (calmodulin 1)
- MRPS28 (mitochondrial ribosomal protein S28)
- GRWD1 (glutamate rich WD repeat containing 1)
- SRSF2 (serine and arginine rich splicing factor 2)
- PLCXD1 (phosphatidylinositol specific phospholipase C X domain containing 1)
- RCAN1 (regulator of calcineurin 1)
- NQO1 (NAD(P)H quinone dehydrogenase 1)
- ALOX5AP (arachidonate 5-lipoxygenase activating protein)
- GAL (galanin and GMAP prepropeptide)
- SLPI (secretory leukocyte peptidase inhibitor)
- TMEM45A (transmembrane protein 45A)
- SCG5 (secretogranin V)
- YWHAH (tyrosine 3-monooxygenase/tryptophan 5-monooxygenase activation protein eta)
- CSRP2 (cysteine and glycine rich protein 2)
- HMGCS1 (3-hydroxy-3-methylglutaryl-CoA synthase 1)
- EIF1AX (eukaryotic translation initiation factor 1A X-linked)
- ITGAE (integrin subunit alpha E)
- STRA13
- LGALS1 (galectin 1)
- C3 (complement C3)
- F3 (coagulation factor III, tissue factor)
- MAP2K3 (mitogen-activated protein kinase kinase 3)
- RAD51C (RAD51 paralog C)
- PDLIM1 (PDZ and LIM domain 1)
- LTF (lactotransferrin)
- C4BPA (complement component 4 binding protein alpha)
- RHOB (ras homolog family member B)
- CSTA (cystatin A)
- PITX1 (paired like homeodomain 1)
- PHGDH (phosphoglycerate dehydrogenase)
- SDC2 (syndecan 2)
- POLE2 (DNA polymerase epsilon 2, accessory subunit)
- CCNA2 (cyclin A2)
- PTGDS (prostaglandin D2 synthase)
- ENO1 (enolase 1)
- ASF1A (anti-silencing function 1A histone chaperone)
- NME1 (NME/NM23 nucleoside diphosphate kinase 1)
- S100A8 (S100 calcium binding protein A8)
- TCF21 (transcription factor 21)
- BIRC5 (baculoviral IAP repeat containing 5)
- DMTF1 (cyclin D binding myb like transcription factor 1)
- LRRC59 (leucine rich repeat containing 59)
- GPM6B (glycoprotein M6B)
- TAGLN2 (transgelin 2)
- AKR1C1 (aldo-keto reductase family 1 member C1)
- DHCR24 (24-dehydrocholesterol reductase)
- PLOD2 (procollagen-lysine,2-oxoglutarate 5-dioxygenase 2)
- RAB5C (RAB5C, member RAS oncogene family)
- PCTP (phosphatidylcholine transfer protein)
- CA2 (carbonic anhydrase 2)
- SLC7A5 (solute carrier family 7 member 5)
- AURKA (aurora kinase A)
- SRSF7 (serine and arginine rich splicing factor 7)
- FOLR1 (folate receptor alpha)
- MYCBP (MYC binding protein)
- AK1 (adenylate kinase 1)
- FABP5 (fatty acid binding protein 5)
- CDK1 (cyclin dependent kinase 1)
- ID1 (inhibitor of DNA binding 1)
- SLC16A3 (solute carrier family 16 member 3)
- S100A9 (S100 calcium binding protein A9)
- S100A6 (S100 calcium binding protein A6)
- C7 (complement C7)
- AGT (angiotensinogen)
- IL13RA2 (interleukin 13 receptor subunit alpha 2)
- GCLM (glutamate-cysteine ligase modifier subunit)
- AKR1B10 (aldo-keto reductase family 1 member B10)
- KIF14 (kinesin family member 14)
- PCNA (proliferating cell nuclear antigen)
